# TP53RK

Organism: Homo sapiens
Source: Harmonizome dataset LINCS L1000 CMAP CRISPR Knockout Consensus Signatures
Set type: gene perturbation
Association: gene-gene associations by differential expression of gene A following perturbation of gene B
Measurement: gene expression by L1000 assay

TP53 regulating kinase.  (NCBI Entrez Gene Database, 112858)

Increased expression (250):
HSPB8 PCP4 DMD CAV2 DES WWTR1 DHRS2 PSCA DKK1 SYNM MATN2 PEG10 ADGRG2 ADGRL2 SVIL KYNU CLU CAPN6 HOMER1 TENT5A GATM BCAT1 S100A10 DZIP1 SORBS1
SLC39A6 GCH1 FZD6 TM4SF1 S100A2 MGP NRCAM SLC25A46 JAK1 CLIP1 CNN1 S100P WT1 GOLGA8A ACTG2 SLC19A2 XIC KCTD12 CDH2 ACTC1 PEG3 UPK1B CHD9 GATA6 STK26
SLC22A3 ADAM28 SAMD4A TENM1 PGAP1 HSPA4L PERP NBPF10 NACC2 TBC1D9 KRT13 NSDHL PRKCA AHNAK2 RNPS1 E2F2 FAM169A TUSC3 GBP2 CXCL5 KANK1 SMTN HSPA1A FHL1 TCEAL2
GRWD1 PLOD2 DMXL1 ELOVL4 NIBAN1 MAGEA12 ADGRG6 SPART CYP3A5 SMS PDZK1 COL15A1 ZNF185 IRS1 YBX3 PLN PCOLCE2 PIR PFKP LYPD1 SNAPC1 USP6NL MED21 SPRR2B S100A11
ARG2 TRPC1 NOTCH2 ODAM ME1 UBA6 NEFH CLPX MPPED2 FILIP1L VDAC1 ZNF432 MYH11 SPRY2 FLNA AGPAT5 KCNJ16 MICALL1 AHR ZNF12 PHACTR2 GSTA1 TNS1 WWP1 SOAT1
FHOD3 PTGER3 ENOPH1 ELP1 REV3L SPAG1 TSPYL5 FRS2 GPR87 TMEM100 COL4A5 SETBP1 AKAP12 AQP3 RBMS1 ANXA2 LPP BAG2 KCTD3 SLC38A1 TMEM267 RFX7 PHKA1 PKP2 ZNF112
TGFBR2 GREB1 STC1 SKIC3 LY6D MAP4K3 ZMYND11 NEDD4 CRCT1 LGR4 CLDN1 MAGEA3 CRY1 RECQL TNFAIP3 COL4A6 CALD1 MSMB PYROXD1 BCAR3 CRYBG1 RNF128 ANXA1 SERPINB3 COPA
ASAP1 EDNRB MTMR11 NCAM1 TSPAN12 ROBO1 DIRAS3 TOM1L1 PNMA1 CRISP3 SRC MPDZ ATAD2 RDH11 KLK2 SPP1 ZWILCH B4GALT4 FLRT3 BMAL2 MAN2A1 SPRR3 NHS IL13RA2 HS3ST3A1
CUX1 PAM NOVA1 PDZRN4 HIPK3 PLA1A AMIGO2 PPM1D ITPR1 SNX10 MEIS2 PAGE4 SQLE PTGER4 RBPMS EGLN1 CCDC91 ABAT RPS6KB1 NLGN4X CST3 RAP2C ADAMTSL3 IDH3A EVI5
NCOA3 YES1 KLHL23 CACNB2 PPP1R12A TMED7 NBN LUC7L3 SMPDL3A SNX16 POGLUT2 KANSL1L CXCL11 KTN1 TRIM9 OXTR MBNL2 DLG5 DPYD SERPINB2 EXOC5 CHD7 PAWR ID4 MET

Decreased expression (250):
JCHAIN, EIF5A, CXCL12, IFITM1, CRABP1, CDC20, RNASE1, SDC1, PRKAR2B, CLC, CXCL14, GPX1, DIPK1A, IFI6, SELENBP1, SFRP4, CRIP1, PDGFRA, EPCAM, HBD, ZW10, SCGB2A1, PCOLCE, LTF, INHBA,
ADD3, THY1, EPHX1, PCNA, EVI2A, BAMBI, COL10A1, NNMT, PDE4A, SPON1, GREM1, GPX4, GJA1, NVL, C4BPA, S100A9, AK1, KCNS3, CASP10, FAM171A1, CLDN3, TP53I3, NRGN, MMP11, NID2,
LRRC15, COLEC12, PRODH, LPAR1, THBS2, CA2, AREG, RGS4, SCGB1D2, CHAC1, CDC42, CEL, PRDX2, CCP110, OXA1L, CTSK, GSTP1, ASRGL1, MXRA8, DNAJA3, COL11A1, CLDN7, LEFTY1, ICAM2, MFAP2,
RNF144A, AOC1, FKBP1B, S100A8, HSD17B8, SERPINB9, FRZB, RTN2, COMP, UROD, BPI, IRF7, PPDPF, DNAJC7, IFIT1, SMYD3, TIMM8B, MZB1, POU2AF1, SHC1, SPINT2, MLPH, MUC2, MT1E, DEFA4,
ENPP4, DDR2, FKBP11, KRT19, TMT1A, HSPA2, PFDN6, RGS10, AP2A2, CD58, LMNB1, HIRA, EEF1A2, MS4A12, IFITM2, GSTZ1, PRG2, ASS1, TMC5, PGGHG, JUP, EXPH5, HILPDA, UROS, IFITM3,
SALL2, ACP5, CRIP2, GALC, CEACAM8, MMD, ZG16, ENO1, NINJ2, DDAH2, RBM3, MX1, PCSK6, MPST, CIT, TST, CNP, MPHOSPH8, HPF1, CDH11, CEACAM7, NMU, EXT1, UGP2, APLP1,
CYTIP, VTCN1, NOTCH1, PIM2, ANGPTL2, NDUFV1, HSD11B2, MBOAT2, CPA3, CP, LCN2, ECI2, LAMP5, CLDN8, VCAM1, CEMIP, TARBP1, MDK, ACAT1, TNFRSF17, GSTO1, MMP1, ADH1B, KCNJ2, GAL,
HOXD1, SLC39A8, H1-0, CCRL2, SIRT3, ABHD11, FCGR3B, PALM, IDH2, FOLR1, COPZ2, GARS1, ITGAE, HERC6, PLAU, ARG1, RSAD2, CENPU, NPRL2, ST6GAL1, NXN, SLC26A3, OLFM4, RPS6KA1, SLPI,
FBLN2, C1orf54, AK5, MAN1C1, CYB5R2, CXADR, XYLT1, LST1, FEZ1, NLRP2, CCDC85B, AGPAT2, CEACAM6, DHRS9, TADA2A, UFSP2, GUCA2A, SLC25A20, LDB2, POLR2L, CD177, SAMSN1, RGS16, TPST2, LYRM4,
POLR2E, SFTPC, IRF6, CDH1, F3, DCN, VWA5A, CAMP, HMBS, ANXA6, FSTL1, AKR7A3, MCOLN1, TRIB2, ABCA8, RGS3, SIGIRR, BCL7A, MAST3, TCF7, F12, MLF1, PER2, KIFC1, JAG2

Link: https://ncbi.nlm.nih.gov/gene/112858
